Organism: Homo sapiens
Source: Enrichr library Sciplex Drug Perturbation Signatures 2025
Set type: genes differentially expressed after treatment with a drug or compound
Resource: https://jaspar.elixir.no/

Up-regulated or higher (499):
AAK1, ABHD12, ABHD3, ABR, ACLY, ACTG1, ACTN4, ACTR2, ADD3, ADNP, AGPAT2, AGR2, AIFM1, AIG1, AKR1C2, AKR1C3, ALDH1A1, ALDH3A1, ALDH3A2, ANKRD16, ANKRD33B, ANP32A, ANXA4, AOPEP, APRT,
ARB2A, ARHGAP21, ARHGAP35, ARMC1, ARPC2, ATAD2, ATAD2B, ATG7, ATP5F1E, ATP5MC1, ATP5MF, ATP9A, ATRX, ATXN7, AXL, BAG6, BAIAP2L1, BASP1, BAX, BRCA1, CALR, CANX, CAPN2, CAPNS1, CAVIN1,
CBR4, CBX5, CCDC6, CCND1, CCND3, CCT3, CD151, CD81, CDC27, CDC42BPA, CDC5L, CDIN1, CDYL, CENPP, CEP128, CEP152, CEP89, CHD6, CHD8, CHKA, CISD3, CKAP4, CLASP2, CLPTM1, COBLL1,
COL4A5, COTL1, COX6A1, CPSF2, CSNK1G1, CSRP1, CXXC1, CYBA, CYP1B1, CYP2S1, CYTH1, DAZAP1, DCAF6, DCAF7, DDB2, DENND1A, DENND5A, DERA, DHX29, DHX37, DLG1, DNAH14, DNAJC22, DNM1L, DOCK1,
DOCK4, DTYMK, DZIP1, ECI1, ECT2, EDF1, EFNA5, EGFL7, EGFR, EIF5, EIF5AL1, EIF5B, ELOF1, ELP4, EMP3, ENAH, ENO1, ENOSF1, EP400, EPB41, EPB41L1, EPC1, EPRS1, EPS15, EPS15L1,
ETV5, EVL, EXOSC1, EXOSC10, FADS2, FAM120A, FAM13B, FAM3C, FBN2, FBXL20, FBXO17, FCHSD2, FLII, FLNA, FLNB, FPGS, G6PC3, GALNT1, GALNT10, GAPDH, GCN1, GGA3, GIGYF2, GIPC1, GNB1,
GNPDA1, GOSR1, GPATCH2, GRIN2B, GSR, GSTK1, GSTP1, GTF3C2, H1-10, H3-3B, H6PD, HACD3, HADHA, HECW1, HEXA, HGS, HHAT, HMGXB3, HOMER2, HORMAD1, HPGD, HS2ST1, HSP90B1, HSPA9, HSPG2,
HUWE1, IBTK, IGF1R, IGF2R, ILRUN, IMMP2L, ITFG1, ITGA3, ITGB4, ITM2C, ITPK1, JARID2, KANSL1, KDELR1, KDM2A, KDM2B, KIAA1328, KIF14, KIFC3, KLHDC10, KLHL18, KLHL9, KRIT1, KRT18, KRT7,
KRT8, KRT81, LAMP1, LARS1, LDLRAD3, LGR4, LMAN2, LOC112694756, LOXL2, LRBA, LRMDA, LRP10, LRP1B, LSM12, LY6E, MAML3, MAP1B, MAP2K2, MAP2K5, MAP2K6, MAP3K3, MAP3K9, MAPK1, MARCKS, MAST4,
MBTD1, MDM2, MEIS2, MGA, MIA3, MIS18BP1, MKI67, MLPH, MORC4, MRPL13, MRPS18B, MTCL1, MTCL2, MTDH, MTMR3, MUC13, MUSK, MYH10, MYH9, MYL6, MYLK, MYO15B, MYO5A, MYO5C, MYO9A,
MYOF, NAA35, NAP1L1, NAPB, NCALD, NEK9, NLN, NME1, NOL4L, NOSIP, NR2C2, NR2F6, NRCAM, NRIP1, NSD2, NT5C3A, NUCB1, NUCKS1, NUDT5, NUP153, NXN, OSBPL8, OST4, P4HB, PA2G4,
PABPC1, PACS1, PAPPA, PBRM1, PCSK5, PDE3A, PDIA6, PDXK, PDZD8, PFN1, PHF14, PHGDH, PIBF1, PIP4K2B, PKD1L2, PLCE1, PLCH1, PLD5, PLEC, PLEKHA5, PLEKHM2, PLP2, POLG2, POLK, POLR2G,
POLR2L, POTEF, PPDPF, PPFIA1, PPIB, PPP1CA, PPP1R21, PPP2R5A, PRAG1, PRKCA, PRKCI, PRKD2, PRPF38B, PRRC2C, PSEN1, PSMA7, PSMD8, PTK2, PTMS, PTPN2, PTPRA, PTPRF, PTTG1IP, PYGO1, QARS1,
RAB10, RABAC1, RABEP1, RABEP2, RABGAP1, RACK1, RAD51B, RAI14, RANBP2, RARB, RBL1, RBM15, RBM3, REST, RETREG3, RHOA, RHOBTB1, RLF, RMDN1, RNF103-CHMP3, RNF168, RNPEP, ROCK2, RORA, RPAP2,
RPAP3, RPL13A, RPL15, RPL18, RPL19, RPL27, RPL27A, RPL28, RPL30, RPL31, RPL32, RPL35, RPL36A, RPL37, RPL37A, RPL4, RPL5, RPL7L1, RPLP0, RPLP1, RPLP2, RPS16, RPS2, RPS23, RPS24,
RPS3, RPS4X, RSL1D1, RSRP1, RTN3, RUSC2, RYBP, S100A10, S100A11, S100A4, S100A6, SAFB, SASH1, SCARB1, SEC61G, SERBP1, SERPINA2, SETD3, SGCD, SH3BP5, SH3D19, SH3RF1, SHC1, SIRT2, SKP1,
SLC12A2, SLC25A2, SLC31A1, SLC35D4, SLC3A2, SLC4A4, SLC75A1, SLC7A1, SLF2, SLFN5, SLIT3, SLX4IP, SMAD2, SMARCA4, SMG6, SMYD4, SOAT1, SPATS2L, SPIDR, SPPL3, SPTAN1, SPTBN1, SQSTM1, SRGAP1, SRGAP2,
SSBP3, ST3GAL5, STAT3, STK24, STRN, STT3B, STX6, SURF1, SYNE2, SYNGR2, TAPBP, TASP1, TBC1D16, TBC1D4, TBL1XR1, TEAD1, TGFB2, TGFBR2, TICRR, TKT, TLN1, TM7SF3, TMCC1, TMEM106B, TMEM44,
TMOD3, TMSB10, TNS2, TNS3, TOB1, TOP2A, TOP6BL, TPD52, TPI1, TRAM1, TRAPPC1, TRIM37, TRIM66, TRIQK, TSC1, TSPAN4, TTC14, TTC7A, TUBD1, TXN2, TXNDC12, UBA2, UBAC2, UBAP1, UBASH3B,
UBL4A, UBR1, UGGT2, UPF3A, VAMP2, VHL, VMP1, VOPP1, VPS53, VPS72, WBP1L, WDFY1, WNT7B, YLPM1, YWHAB, YWHAQ, ZC3HAV1, ZFAND5, ZFHX3, ZFP36L1, ZNF346, ZNF526, ZNF566, ZYX

Down-regulated or lower (500):
DNAJC2 XXYLT1 AATF PUS7 VAPA ARID2 TFPI NR3C1 RBMX RSF1 MACROD2 TNFRSF1A SUGP2 PSD3 CEACAM6 TAGLN2 XPO7 IRS2 IGF2BP3 ABTB2 EIF4G3 ACIN1 CDK17 AGO3 CDH17
SREK1 UBE3D COMMD1 XPO1 NRG1 PPARG SLC25A12 SULF2 RAPGEF2 GOLGA3 KMT2C SIRT1 GGA1 LARP4B MLH1 MSRA RPL3 BTBD7 PM20D1 OTUB1 CCDC186 AP3B1 PBX1 NRDE2 RSU1
SPRED1 TSG101 PRPF3 ETV6 NCOR2 GAREM1 MICU2 SNRNP70 SPNS1 DDX42 HMGCS1 MYO1E ZC3H18 PDE4B SFXN5 TCF12 EZR PIR ETF1 RCOR1 BABAM2 TOM1L2 METTL6 TRIO TM9SF3
TP63 CNOT1 LPGAT1 ASXL1 TLK2 AKR1B10 MGLL DDX52 EEF1D GPX2 NFAT5 LITAF LIPH VPS13A LARGE1 PCDH9 FMNL2 WDR75 ATXN1 PRKCSH SUPT16H USP53 GRAMD1A CELF1 SLC49A4
PTGR1 TACC2 ZNF609 AVPI1 ABCC2 RAB1A AHI1 CFH ITGB5 BSG CRK SCN8A AARS1 FGFR1 ST6GAL2 PLA2G4A LRP6 IGFBP3 DUSP5 RPH3AL TFCP2 TXNRD1 TMEM135 RB1CC1 C5
AKAP13 LRRFIP1 VPS54 RPN1 FZR1 LIN9 YWHAZ SH3KBP1 ARL4C PCDHB16 PLCB1 SLC38A7 SPPL2A HEATR5B MTUS1 DNAAF9 PRKD3 DENND4C ZMPSTE24 ATP1B3 GTF3C4 FAM133B GEN1 PDE4D KDM5B
SMYD3 SYAP1 MELK ABCC3 NSD3 RIOK3 RBM47 SLC38A1 SKIL NEDD4 SCMH1 EPS8 CNTN1 ZBTB38 OLA1 PLPP1 MED29 CPLX2 CCSER2 PIGL CP EML4 CD59 SPG7 SETD1B
FGD6 GMDS CNKSR3 VWA8 STX8 ABHD18 SVEP1 IL6ST S100PBP HECTD4 PMEPA1 RBL2 MED13L SIN3A ARHGEF28 HACD2 CIAO2A SMC4 RPL21 EXOC4 METTL16 SIK3 WWOX KIDINS220 RILPL1
CNTNAP3 WWP2 APP POLR2A PCMT1 THSD4 FAF1 MACF1 CCT4 DENND5B ATP6V0A1 CNNM1 PIKFYVE PSMD1 SMC5 CACNA1D NSRP1 UBE2R2 PTPRM GTF2IRD1 ST3GAL2 NF1 RABEPK GLIS3 RAB11FIP3
RAB7A CACNG8 ROBO1 WDR33 THRB FNDC3B TAOK3 FER HSPA5 RABGAP1L PCGF6 COX8A DOCK5 DYRK1A ATE1 ZSWIM6 SGMS1 ACSL3 PTPN4 FOSL1 CYB5B SND1 CPSF3 LAMA5 CADM2
VPS35L AKR1C1 QRSL1 ANKS1A CD55 CACUL1 ACBD3 R3HDM1 USP40 CD44 RRP15 RHPN2 OGT GPC6 IFT74 NFATC2IP JMJD1C SYT1 PKP4 CLU KIF21A REEP3 RAI1 ZC3H14 CREBBP
MSH3 ABLIM1 HERC2 NR1D2 UBE2G1 E2F3 EHBP1 FAM117B RASSF9 CA12 RAB3GAP2 ATP1B1 PHLPP1 LRP8 AKAP12 HAVCR1 RASAL2 ARID1B ZNF146 RPS10 STXBP5 SH3RF2 MLEC TAOK1 NBAS
RIC8B SLC25A43 SEL1L COL5A2 FTL SLC38A2 BLM PHACTR4 GBE1 PTPRJ RPTOR FAM107B NFIA PIK3C2A ARHGAP26 ANKRD44 FAF2 SPRED2 LUC7L3 IGFBP4 CUX1 ATF7IP2 AGAP1 PSMD14 KDM3B
ZBTB20 NCKAP5 BRIP1 XRCC4 GALNT15 TNRC18 TADA2A TAF15 ALG8 HIP1 SEMA3C GOLM2 WWP1 TPM4 PDE7A ASH1L PICALM GNA11 SLC22A23 TBL1X PLCB4 THSD7A PCSK6 UVRAG CLIP2
BRWD1 SFXN1 COX7A2L VSIG10 SMURF2 WDR59 FAM168A FBXW2 KCNT2 UNC13B PHF3 SNX25 PAWR TAX1BP1 MEGF9 HIF1A OSGIN2 UBE3A SF3B3 SURF4 FARP2 COPE CDKL5 MED13 CACNA2D1
COX5A DHX34 RAP1B TM9SF4 ZNF106 TMEM245 KHDC4 ABCD3 UTY TBC1D1 CSTPP1 OPA3 APPBP2 SLA2 MYO19 ARHGAP24 RNF213 NR4A2 USO1 ABCC4 TANC2 MON2 RNF38 TGFB1 SLC9A7
CEP55 UBE2H PANK2 WTAP TMEM41B PLEKHH2 PRPF40A ABCC1 GPRC5A MZF1 IGF2BP2 FRMD3 STYXL1 TGOLN2 AEBP2 CDK6 KDM5A GGNBP2 ADCY9 CAPZB CCDC142 KIAA0319L RAB11A GATAD2A BRAF
EVI5 HOOK3 SETBP1 MPG ASPM PTPRK UBE2O IGBP1 PTPN12 MDFIC OSMR BCL2L1 BMPR1B MUC5B RPL14 EEF2K USP48 GTF2H3 NFE2L2 GAK ZFR LARP1B BPTF PARD3 CEP170
ZMYM2 TUT4 PEG10 GNB5 CRIM1 CBFA2T2 SLC23A1 GPCPD1 PHIP TNFSF15 URI1 EIF2AK3 FBXW7 TXNL1 PDSS2 POLR3A MLLT3 SPAG9 PNISR VTI1A NCOA2 RNF149 SNTB2 NSMCE2 EMC7
LASP1 RPRD2 PLOD1 MTHFD1L BIRC6 RAD9A POLR2B AREG DGUOK P4HA1 RBM19 TALDO1 PSMD12 INVS TUT7 GLG1 OSTM1 TET1 UBN2 DFFA R3HDM2 LRRFIP2 MYO10 HSP90AA1 FNDC3A

Gene set: A549 NILOTINIB 10UM 24H
